# Perturb_15453_KO_KLF4_SRP155901

Organism: Homo sapiens
Source: Harmonizome dataset PerturbAtlas Signatures of Differentially Expressed Genes for Gene Perturbations
Set type: gene perturbation
Association: gene-gene perturbation associations by differential expression of gene A following perturbation of gene B
Measurement: gene expression by RNA-seq

KO perturbation targeting KLF4 in prostate cancer cell PC3 cell line (Study accession: SRP155901) (PerturbAtlas)

Increased expression (7):
- BMP6 (bone morphogenetic protein 6)
- CXCL8 (C-X-C motif chemokine ligand 8)
- GPR39 (G protein-coupled receptor 39)
- HIF1A (hypoxia inducible factor 1 subunit alpha)
- PINK1 (PTEN induced kinase 1)
- TRABD2A (TraB domain containing 2A)
- NPC1 (NPC intracellular cholesterol transporter 1)

Decreased expression (32):
- LGALS8 (galectin 8)
- TBCE (tubulin folding cofactor E)
- SH3PXD2A (SH3 and PX domains 2A)
- COX20 (cytochrome c oxidase assembly factor COX20)
- HEATR1 (HEAT repeat containing 1)
- CCL15 (C-C motif chemokine ligand 15)
- BOLA1 (bolA family member 1)
- FGF14 (fibroblast growth factor 14)
- NKIRAS1 (NFKB inhibitor interacting Ras like 1)
- B3GALNT2 (beta-1,3-N-acetylgalactosaminyltransferase 2)
- FANCD2OS (FANCD2 opposite strand)
- OBSCN (obscurin, cytoskeletal calmodulin and titin-interacting RhoGEF)
- NR2C2 (nuclear receptor subfamily 2 group C member 2)
- YIF1B (Yip1 interacting factor homolog B, membrane trafficking protein)
- PFKFB2 (6-phosphofructo-2-kinase/fructose-2,6-biphosphatase 2)
- GLRX2 (glutaredoxin 2)
- CIMIP2A (ciliary microtubule inner protein 2A)
- HOXA10 (homeobox A10)
- PHAF1 (phagophore assembly factor 1)
- FSIP1 (fibrous sheath interacting protein 1)
- SZT2 (SZT2 subunit of KICSTOR complex)
- HNRNPU (heterogeneous nuclear ribonucleoprotein U)
- JMJD4 (jumonji domain containing 4)
- SSPN (sarcospan)
- KMO (kynurenine 3-monooxygenase)
- MRPS25 (mitochondrial ribosomal protein S25)
- LRTOMT (leucine rich transmembrane and O-methyltransferase domain containing)
- MATCAP2 (microtubule associated tyrosine carboxypeptidase 2)
- UCHL5 (ubiquitin C-terminal hydrolase L5)
- LTO1 (LTO1 maturation factor of ABCE1)
- C1orf56 (chromosome 1 open reading frame 56)
- CLVS1 (clavesin 1)
